Organism: Homo sapiens
Source: Harmonizome dataset CM4AI KOLF21J CRISPRi Gene Perturbation Atlas
Set type: gene perturbation
Association: gene-gene perturbation associations by differential expression of gene A following perturbation of gene B
Measurement: gene expression by RNA-seq

Increased expression (273):
VWA3B, NYX, GP1BA, INSM1, RP1, ANXA8, SFXN3, ZNF436, ADGRE3, NPIPB8, ST18, ZMYND10, VIT, HSD3B2, BTNL9, PBOV1, SLC22A9, SLC18A1, EGFL6, EVI2A, TMEM52B, CCDC197, ARHGAP20, PLPP4, RAD51AP2,
ICAM4, C10orf105, PSTPIP1, HAO2, KLHL6, LRG1, SLC46A2, EPB42, ASB10, OR2J3, OR2AG1, SCGB3A1, RRAD, NCF1, TM4SF1, PGBDF, MILR1, TSGA13, FABP1, CELA1, ATOH8, PRDM13, MYO1A, GPAT2, PNLDC1,
CYP4A22, BTBD19, LOC102724877, SGCA, FGF5, HBZ, CRH, KCNE1, SHCBP1L, KCNMB1, HCRTR2, SLC9C2, POSTN, RGL4, NCKAP1L, DRP2, ZNF556, TMEM71, IL23R, FAM90A12, ABCC12, BDKRB2, FCMR, ZNF705B, CLEC6A,
MOV10L1, ROPN1, BEST3, WNT9B, ALG10B, PLB1, SLC2A5, KRT86, STMN4, CIMAP2, SPATA31H1, CPNE8-AS1, DUSP29, JAML, TTLL13, RTL8B, STING1, SOHLH1, ALX4, MYH7, RGS21, ATP2B3, CAPN14, SLC22A11, GUCA1A,
TAS2R3, COL19A1, HRH4, MEOX1, FOLR1, LILRA6, ALB, TNFRSF13B, OR1F1, PTPRC, MYEOV, GJD2, FAM186B, PRR18, CREB3L3, KLRF1, TBX3, AWAT1, AMHR2, ANXA10, TUBA3D, TUBA3E, SLC6A4, PDZRN4, ADORA3,
COPS7A, CEBPA, EXTL1, TRIM7, OXGR1, SLC13A1, GLYATL3, MYF5, PCDHGB5, ALAS2, TIGIT, CLEC7A, CFAP126, SERPINB3, GJB6, CXCR5, PLCD4, SLC11A1, CHRNA1, SAMD5, PPP1R14D, COL17A1, SEC14L3, LYL1, C8A,
ITGB2, CRYBA1, FBXL22, F13B, RSPH10B, LMX1B, PAGE4, CPA2, C16orf78, CNR2, ALOX15B, IL17B, PADI1, IFNK, OR52N4, CEACAM20, LHB, OR52N5, TTC22, SLX1B, ZPLD1, DCST1, IL33, ASCL1, GOLGA8J,
NLRP1, NLRP6, TICAM1, WFDC11, OR56B1, SIDT1, GGN, POTEI, NAT16, MMP1, CRTAM, IL6ST-DT, TNFAIP6, LYSMD1, USP48, LLGL2, MISFA, ZC3HAV1, RFC2, KRABD2, RBM19, FTSJ1, TIGD1, TBPL2, TEKTIP1,
PPARGC1B, HSBP1, MRPS15, ARL5C, MINDY1, PLA2G4B, MAPK15, FER1L5, CCM2, HAUS6, RRM2, PLEKHH3, ZBTB5, NRAS, NEU1, JPT1, CDK9, SACK1A, ATF1, NOL4L, DRICH1, CLMB, C1orf159, SESN1, CHIC1,
ACSF2, GAS1, PCYT2, TSC2, GABBR1, AKR1E2, MEMO1, TCF20, RNASET2, FKBP10, MAN1C1, FAM13B, HSPB1, LPCAT1, PDZK1, RPL37A, RASIP1, RPS29, FAM219B, C9orf78, CDC34, SERP2, NUDCD2, FMNL3, FBXL12,
RPL13, NPIPB2, RPUSD1, RNF43, SUN1, MZB1, PKLR, AKAP14, RASL11A, GGTA1, TNFRSF11B, ZAN, RRM2B, RPS10, AMFR, CSTB, ZNF736, MRPS16, KLHL20, PALM, EXOC1, UBE2J1, NCOA3

Decreased expression (111):
STBD1, IGFLR1, CDNF, ZNF750, BATF2, CATSPERT, RIBC1, STRIT1, MCM9, HIF1A, SYPL2, ABHD17A, LRRC75B, KTN1, ETV7, C9orf43, SLC10A6, PSD2, FOXJ1, GALNT9, MYZAP, PELI3, PLCXD3, RHOBTB1, TAS2R5,
LOX, BHLHA9, DCAF4L1, CCNB3, MYBPC1, ALPK2, KCNRG, MS4A18, MEIOB, NUTM2G, SFRP5, THBD, MROH8, UGT1A8, ADGRD1, PDE6C, CAGE1, TSLIG3A, SPACDR, GABRG1, RNF224, CCDC170, KLHL10, IDI2, SF3A3,
TBCE, CCSER2, ACTA2, ANO9, CFAP20DC, UQCC2, RMND5A, CGN, CDS1, LNPK, PM20D2, DNAJB5, SCIN, ANKRD6, WWC2, ZC3H11A, MOAP1, USP15, SCN1B, STK32A, PRAG1, PICALM, CBX7, SFR1, UPP2,
ZNF66, UPK1B, AKAP5, PAM, MXRA5, JARID2, NCSTN, SHF, SETD7, SPARCL1, TLR3, SHLD3, SEMA4D, GMCL1, KIF2A, ASCC2, MLLT1, ADI1, SLC66A1, MAPK9, LNX1, TDRD5, KLHL9, MALL, H2AC6,
GNAL, HMGN5, H2BC10, RUNX3, FSBP, DHX15, DENND11, GPC6, IFIT1, MRPS34, DDAH2

Gene list: GCDH
glutaryl-CoA dehydrogenase. The protein encoded by this gene belongs to the acyl-CoA dehydrogenase family. It catalyzes the oxidative decarboxylation of glutaryl-CoA to crotonyl-CoA and CO(2) in the degradative pathway of L-lysine, L-hydroxylysine, and L-tryptophan metabolism. It uses electron transfer flavoprotein as its electron acceptor. The enzyme exists in the mitochondrial matrix as a homotetramer of 45-kD subunits. Mutations in this gene result in the metabolic disorder glutaric aciduria type 1, which is also known as glutaric acidemia type I. Alternative splicing of this gene results in multiple transcript variants. A related pseudogene has been identified on chromosome 12. [provided by RefSeq, Mar 2013] (NCBI Entrez Gene Database, 2639)
